# CRCGN015_MCF10A.WT.HP_24H:F21

Organism: Homo sapiens
Source: Harmonizome dataset Carcinogenome Chemical Perturbation Carcinogenicity Signatures
Set type: small molecule perturbation
Association: gene-small molecule perturbation associations by differential expression of gene following small molecule perturbation
Measurement: gene expression by L1000 assay

caffeic-acid 10.94 um perturbation at 24 h in MCF10A.WT.HP (Carcinogenome)

Increased expression (18):
WFS1, AGL, AMDHD2, C2CD2, ABCC5, ABHD4, MAP2K5, GRB10, DCUN1D4, CDK19, CEBPD, BARD1, KLHL36, BLMH, GRAMD1B, PPP2R5E, PLSCR3, GNA15

Decreased expression (22):
- RNF167 (ring finger protein 167)
- MSN (moesin)
- YARS2 (tyrosyl-tRNA synthetase 2)
- DNM1L (dynamin 1L)
- DNAJA3 (DnaJ heat shock protein family (Hsp40) member A3)
- AKR7A2 (aldo-keto reductase family 7 member A2)
- CD44 (CD44 molecule (IN blood group))
- CYCS (cytochrome c, somatic)
- AKR7A3 (aldo-keto reductase family 7 member A3)
- DYNLT3 (dynein light chain Tctex-type 3)
- FAIM (Fas apoptotic inhibitory molecule)
- PTK2 (protein tyrosine kinase 2)
- VPS28 (VPS28 subunit of ESCRT-I)
- PPARGC1A (PPARG coactivator 1 alpha)
- CYP27B1 (cytochrome P450 family 27 subfamily B member 1)
- TENT4A (terminal nucleotidyltransferase 4A)
- MUL1 (mitochondrial E3 ubiquitin protein ligase 1)
- PLAGL1 (PLAG1 like zinc finger 1)
- CSRNP2 (cysteine and serine rich nuclear protein 2)
- MFAP4 (microfibril associated protein 4)
- KATNBL1 (katanin regulatory subunit B1 like 1)
- ERGIC2 (ERGIC and golgi 2)
